Organism: Homo sapiens
Source: Enrichr library LINCS L1000 Chem Pert
Set type: genes differentially expressed after treatment with a drug or compound
Resource: https://clue.io/

Up-regulated or higher (54):
PBX1 NEDD9 COBL BTBD3 KCTD12 AHR GPRC5B RARRES1 MLPH ADD3 PRSS23 PLPP3 EFNB2 CHL1 DCLK1 CYP1B1 FGF13 MSLN STOM DAB2 TRAK1 SPINK1 LXN AKR7A2 P4HTM
ASAP2 IGFBP7 SLC2A10 S100P SLC5A6 RNASE4 ZFP36L2 ALDH1A1 KLF9 FXYD3 GSTK1 DUSP6 HNMT SHANK2 SH3YL1 SULT1C2 CDK14 NEFL SLC6A14 LTF RNASET2 TXNIP IRS2 ICAM1 TFPI
APOD CD59 DEPP1 GALC

Down-regulated or lower (40):
PI3 KRT15 LRRC15 CA12 IL7R PMAIP1 BATF3 GAL BCL11B KIF14 SPP1 IGFBP5 DDIT4 MMP12 ENO1 KRT5 FGFR3 ADM CALML3 CCR7 HBB TUBB6 S100A2 P4HA1 RAB31
CXCR4 PGAM1 MALL TFRC COL1A2 RBP1 SPRR2B PGK1 CD9 HLA-DQA1 SPRR1A SPRR1B ST3GAL5 MMP9 BNIP3

Gene list: LJP005 PC3 24H-GSK-1059615-0.37
